Organism: Homo sapiens
Source: DSigDB
Evidence: expression signature from Connectivity Map microarrays

Down in PC3 cells (23):
- ABI1 (abl interactor 1)
- AMFR (autocrine motility factor receptor)
- CEP350 (centrosomal protein 350)
- CEP76 (centrosomal protein 76)
- COX5B (cytochrome c oxidase subunit 5B)
- CPT2 (carnitine palmitoyltransferase 2)
- EEF1D (eukaryotic translation elongation factor 1 delta)
- EEF1E1 (eukaryotic translation elongation factor 1 epsilon 1)
- ETNK1 (ethanolamine kinase 1)
- H3-3A (H3.3 histone A)
- INSR (insulin receptor)
- KPNA1 (karyopherin subunit alpha 1)
- MAGT1 (magnesium transporter 1)
- MARCKS (myristoylated alanine rich protein kinase C substrate)
- MPPE1 (metallophosphoesterase 1)
- MTMR9 (myotubularin related protein 9)
- NFATC2IP (nuclear factor of activated T cells 2 interacting protein)
- NUCKS1 (nuclear casein kinase and cyclin dependent kinase substrate 1)
- PDGFA (platelet derived growth factor subunit A)
- PER2 (period circadian regulator 2)
- SIDT2 (SID1 transmembrane family member 2)
- TCF3 (transcription factor 3)
- ZNF264 (zinc finger protein 264)

Up in PC3 cells (10):
- AP2B1 (adaptor related protein complex 2 subunit beta 1)
- ATP6V1A (ATPase H+ transporting V1 subunit A)
- CANX (calnexin)
- CLIC4 (CLIC family member 4)
- FKBP1A (FKBP prolyl isomerase 1A)
- MET (MET proto-oncogene, receptor tyrosine kinase)
- PHLDA1 (pleckstrin homology like domain family A member 1)
- RDX (radixin)
- TMED2 (transmembrane p24 trafficking protein 2)
- YWHAE (tyrosine 3-monooxygenase/tryptophan 5-monooxygenase activation protein epsilon)

Compound: naftidrofuryl
